Organism: Homo sapiens
Source: CM4AI KOLF21J CRISPRi Gene Perturbation Atlas, Harmonizome

Up-regulated genes (211):
CARD9, CLEC5A, SPINT3, PDLIM2, FMR1NB, SERPINB3, PCDHB8, NUDCD1, GPR149, MEIG1, C5orf63, MTNR1B, SSTR1, SLC6A4, PRR20G, SSR3, OR52E5, MMP12, SGCA, FOLR1, CASP9, IL17RC, FRMD7, ANXA10, NEUROD4,
TAS2R8, AKR7A3, SPEGNB, CATSPER3, PRTN3, USP35, CFAP299, UCP1, LMAN1L, HCRTR1, HBG2, OR52E4, ZNF879, MMP13, FOXA2, TPBGL, DRD2, ASB4, CX3CL1, C1orf232, SHCBP1L, ASCL1, NHERF4, ERLN, LDHAL6B,
CD300LG, CLEC14A, EOLA2, SMIM10L1, ULK3, CHRDL2, IFITM5, SWT1, NUDT7, LRRC25, NLRP8, IL10RA, RNF113B, HMGB4, MMP10, CHCHD4, IFNK, KNG1, SIGLEC1, TGM5, SAMD3, FGF7, CLEC7A, RPL11, SRARP,
LPAR4, ZNF880, ZIC4, H3-5, TCP11, KIAA2012, DEFB135, TIMD4, SLC12A3, GNG13, LBX2, UNC45B, STX11, IRX2, SMPD1, GRIK2, EIF2S1, NBPF1, TLL2, NEUROG3, KIAA1755, CHRM4, SCAND1, TACSTD2, KAZALD1,
NOBOX, KDM4C, ARSH, CSF3R, REP15, STPG3, CABP7, RASA4, PCDHGA3, THEM5, SLC8A3, LCN15, OR52B6, RPS4X, AMPD1, GTF2H1, TMEM71, MTX3, TGM6, CLEC2B, ACSM4, RPL7A, BATF, PGA3, FUT4,
NECTIN3, ADAM18, DAND5, RLN1, RASIP1, AGXT2, CD3D, S100A14, AGMAT, TMPRSS11F, AQP1, PTCRA, MFGE8, TMIGD1, LRRC15, VAV1, SERINC3, GPR62, SMIM45, MMEL1, OR2D2, DEFB108B, SCN2B, FUT6, SDR9C7,
EIF6, PTPN22, TAL1, TFR2, DMD, PADI6, VIT, CHAF1A, GPHB5, OR6B1, OR13A1, TNNI3, RGPD8, IL21R, TROAP, AQP7, NKX2-4, ORAI1, GJB5, ANKRD22, WNT7A, PSG9, NUTM2F, PRR27, CD69,
RIPK3, SLC51B, CLEC2D, MYH8, TATDN3, CD209, KCNJ1, NKX6-2, CRYGB, TBC1D3B, GALNT5, SPZ1, ENTPD8, TF, PPP1R12A, TFAP2A, TMEM191B, GNG8, AVPR1B, PGR, CLCNKA, OCM, SPAM1, ERVW-1, CAV1,
ARHGAP20, UPF3B, CA11, LDOC1, PSG11, TRIM55, TEX52, KLHL25, CAMP, GPR37L1, ZNF132

Silenced gene: CLCN7
